Med19 (DataSet_11_289)
Mus musculus, KnockTF

Method: differential expression after knockdown or knockout of a transcription factor or cofactor; direction is not given

Most changed genes, in the source's order (500):
Tmem45b, Serpina3j, 4930480K15Rik, Kcnq2, Oprm1, Pou3f1, Or9a7, Tgm3, Pla2g5, Foxe3, Mrgpra2a, Klk1b21, Plekhh2, Scd1, Hs3st4, Slc9c1, Nags, Sertad4b, Ugt1a9, Cntn4, Foxg1, 9030619P08Rik, Esr2, Syce1l, Isx,
Nnat, Tlx1, Mstn, Pck1, Lars2, Sprr2k, Acnat2, Mypn, Topaz1, Slc6a14, Adrb3, Mir1950, Xylb, Rprml, Smok2b, Ccdc33, Crisp3, 2610028E06Rik, Mei4, 4930547E08Rik, A230077H06Rik, Gm15179, Kirrel2, Klhl34, 4933406G16Rik,
Inhbc, Kpna7, Htr1d, Gm19589, Mtrnr2l7, Grpr, 2810459M11Rik, E030013I19Rik, Chrna1, Iapp, Mup10, Crygb, Epha5, Prl5a1, Clca1, Trim38, Gpx2, Abca16, Rasd1, Kcnk18, Rnase12, Mir1969, Ccdc83, Glyat, Gykl1,
Mup7, 4933427D06Rik, Tmem212, Mir301b, Mpl, Mixl1, Pitx3, Dlx6, Elovl3, Or13a26, Panx3, Ofcc1, Mir1981, Kcne2, Gabrr2, Frmpd3, Arhgef38, Tmem213, Cdh9, Cdsn, Il2, Mir3097, Anxa13, Drd2, Zswim5,
1700085C21Rik, Mir152, Aqp12, Retn, Myot, Cpa6, Ntsr1, Adam6b, Or2at4, Lyg2, Prss21, Ppp1r42, Mir484, Grifin, Mboat4, Oxtr, Opn4, 1110032F04Rik, 1810053B23Rik, Cdk5r2, Crhbp, Defb1, Mir491, Mir654, Gm5460,
Foxh1, Myf6, Snord11, 4930483J18Rik, Gm15421, Or2b11, Gprin1, Cyp2e1, Fasn, Cd207, Acot10, Tpsg1, Slc5a7, 1700128A07Rik, Rp1l1, Lipm, Celsr2, Ankrd33, Krt33a, Tshb, Spata32, Gjd2os, Vax2os, Cidea, Fsip1,
Hemgn, Veph1, Lctl, Gad2, Agtr1b, Ntsr2, Defb30, Ggt6, Cpne4, Kcnj15, 1700012I11Rik, 1700069L16Rik, Mir3110, Slc44a4, Sv2b, Ndp, Kremen2, Gm14015, 1700113H08Rik, Zic3, D6Ertd527e, Hapln2, Muc15, Slc7a10, Zfp648,
Sptssb, Cfd, Gm5766, D830013O20Rik, Myh4, Tex56, Txnrd2, Or10aa1, Csmd3, Ckm, Prss33, Ddx25, Ampd1, H2-T3, Fgf21, Acaca, Rims4, 1810064F22Rik, Elfn2, Zfp474, Cidec, Chst1, Artn, Gm5105, Gldn,
Gkn1, Vmn1r32, Spp2, Kcnj5, Efcab3, Il13ra2, Ly6g6c, Kcnj16, BC051537, Psg18, Crisp1, Asb12, Rbmxl2, Rangrf, AW495222, Taar2, Gm57858, 5730416F02Rik, Ranbp3l, Oas1f, Snord70, Avpr1b, Slc22a19, 2010003K11Rik, Myf5,
Sp8, Prss43, Mylk4, Mir539, Smtnl1, A330041J22Rik, Rag2, Mrgpra2b, Atf7ip2, Tph2, Cldn22, Grin2a, Spaca5, Tmem200c, Vax1, Anks4b, Rbp4, Slc15a5, 4932416K20Rik, Slc7a14, Pou3f2, Rassf6, Gdpd4, 2410137M14Rik, B3gnt4,
Mir30b, Cdhr3, Taf7l, Nefm, Hephl1, Fam13a, Mmp27, 1700030A11Rik, Dlx1, Lrtm1, Otc, 2410003L11Rik, Trim54, Nrg4, Il17f, Gucy1b2, Crabp1, Lbx1, Or56b35, Or8g28, Vmn2r18, Dhrs2, Muc5ac, Ankrd48, BB557941,
Gm1720, Mir365-1, Lim2, Lamp3, Spata31d1a, Mir192, Magel2, Or2r11, Fnd3c2, Ndst4, Mir3067, Calcr, Mael, Luzp2, Cfap263, Klk7, Fgf22, Slc35f4, Thrsp, Gm16551, Mir3102, 1700016H13Rik, Btnl4, Lgals12, Rhox13,
Cyp4f14, Cym, Gje1, Ces4a, Nobox, AI593442, Mirlet7f-2, Tbx4, Cwh43, Mir194-1, Igfbp1, B4galnt3, Slco4c1, Pla2g4d, Prok1, Pax2, Or2m13, Mdh1b, Hoxc13, Gm9696, Cst13, Rtp1, Gm8221, Mir365-2, H3f5,
Oprd1, Pnliprp1, Fgf13, Ccdc110, 1700026D11Rik, Me1, Dynlrb2, Scrg1, BB031773, Hmx2, Ins2, A930016O22Rik, Mmp1b, 1700054A03Rik, Popdc3, Ptf1a, Sphkap, Snap25, Elavl4, Mbl1, Lipk, Slc34a1, Cyp2c37, Or2at1, Pcsk2,
Pdilt, 1810006J02Rik, Atp4b, Tmem235, 1700022H16Rik, Nmbr, D630029K05Rik, Kng2, Cimap1c, Fbxw13, 1700061I17Rik, Ssxb5, Syce1, Dapl1, Ca3, Dydc1, Mir150, Mir582, Or13a17, Lrriq1, Clstn3, Vstm2l, Ghrh, Gcm2, Mgat5b,
Pdzk1ip1, Nat8l, Bcl2a1c, Vmn1r213, Or52i2, Pvalb, Mir222, Gm6578, Tmprss11f, 1700003D09Rik, Ucp1, Foxl1, Ildr1, Scarna10, Serpina12, Snora78, Dhrs7c, 4932412D23Rik, D030040B21Rik, Ttc9b, Pla2g4e, Dkk1, Il1rapl2, Or5k16, Mroh4,
Cplx3, Gm8817, Esrp1, Or10aa3, Elovl6, Bglap3, Ankrd22, Hcrt, Myom2, Ptgds, Trat1, Igll1, Mir376c, Opn3, Kcns3, 4930412B13Rik, Slc6a15, Gm10421, Or4d6, Golga7b, Smim9, Spink10, Kit, Fate1, Ces3a,
Il6, Serpina3b, Cyp2c38, Sfrp5, Cntn6, Gm6634, Atp1a4, B3galt2, Vmn1r4, Adad2, Sertm1, Serpina1f, Or7a41, Crabp2, H2-Q1, Ppp1r1b, Or10j5, Acacb, Cyp2w1, Or51a39, E330023G01Rik, Aff2, Or7a40, Retnlg, Notum,
Nrxn1, Dntt, Mrgpra6, 1700067G17Rik, 4930433N12Rik, Nhlh1, 4930519G04Rik, Nlrp5, Mlana, Them5, Lipe, Tnnt3, Klhl41, Klhl31, Slc5a6, Calml3, Ces3b, Uts2r, Speer4a2, Itih4, Gja8, Plin4, Tnni2, Ccdc42, Sgcz,
6720483E21Rik, Adig, Zp3, C4bp-ps1, Hsd3b6, Il17b, Tmem120b, Ogn, Upk3bl, Prrt4, Baiap2l2, Klra6, Acsm5, Pon1, Nat8, Gabrr1, Asb18, Folh1, Cdo1, Syt1, Btnl10, Hpse2, Mir181a-2, Tmem179, Rbp2
